Experiment: HES1 KO MOUSE GSE52106 CREEDSID GENE 2518 UP
Species: Mus musculus (genes given as human orthologs)
Database: ChEA3 benchmark signatures
Content: genes that go up after a single transcription factor is knocked out, knocked down or overexpressed (GEO study)

Genes (257):
ACAT2, ACOT13, ACOX1, AGMAT, AGT, AGXT, ALDH4A1, ANAPC13, ANG, ANGPTL1, APOA2, APOB, APOC1, APOC2, APOC4, APOM, ASGR2, ASPG, ASS1, ATF5, ATP5F1C, ATP5F1E, ATP5MC1, ATP5MC2, ATP5MF,
ATP5MG, ATP5MK, ATP5PD, ATP5PF, ATP5PO, AZGP1, BDH1, BHMT, BPHL, BST2, C2, CCS, CD302, CD5L, CHCHD10, CHCHD2, CISD1, CLU, CMTM8, COL18A1, COX4I1, COX5B, COX6A1, COX6C, COX7B,
COX8A, CRIP2, CROT, CRYZ, CSRP2, CTH, CTSB, CTSC, CTSH, CTSL, CXCL12, CYB5A, CYP2E1, DBI, DDT, DHRS7, DNAJC12, DUSP6, EBP, ECHDC3, ECHS1, EGR1, EHHADH, ELOVL1, ELOVL5,
ETFA, F12, FADS2, FAU, FBP1, FETUB, FGB, FGL1, FLNB, FTH1, G6PC1, GABARAPL1, GAMT, GAS6, GCAT, GCGR, GCHFR, GCKR, GJB2, GNMT, GOT1, GSTA3, GSTK1, GSTM1, GSTM3,
GSTO1, H2AZ2, H3C4, HAL, HAMP, HEBP1, HGFAC, HMGCL, HMGCS1, HMOX1, HP, HPD, HPX, HRG, HSD11B1, HSPA5, HSPE1, HYI, ID2, IGFBP1, IGFBP2, INMT, ISYNA1, ITIH3, JUNB,
KHK, KNG1, KRT18, KRT8, LAMTOR2, LARS2, LITAF, MARCO, MAT1A, MBL2, MGST1, MIF, MPC1, MPC2, MRPL14, MRPL23, MSMO1, MT-CO2, MT1A, MT2A, MTHFS, NADK, NDUFA1, NDUFA13, NDUFA2,
NDUFA5, NDUFA7, NDUFB10, NDUFB4, NDUFB8, NDUFS7, NNMT, ORM2, OSGIN1, PAH, PAICS, PAQR9, PARP16, PCBD1, PCK1, PDIA5, PHLDA1, PIGR, PIGT, PLIN2, PLPP3, PMVK, POMP, POR, PRDX2,
PROC, PRXL2A, PSEN2, PSMB10, PSME1, PXDC1, PXMP2, RARRES2, RBP1, RDH16, RGN, RNASE4, RNF125, RP9, RPL10, RPL12, RPL13A, RPL18, RPL18A, RPL22, RPL23, RPL26, RPL36, RPL37A, RPL38,
RPL5, RPLP2, RPS16, RPS18, RPS2, RPS26, RPS27, RPS27L, RPS28, RPS29, SAA1, SAA2, SAA3P, SARDH, SC5D, SCPEP1, SDHD, SERPINA6, SERPINA7, SERPINF2, SERPING1, SHISA5, SLC16A11, SLC22A1, SLC22A7,
SLC25A10, SLC25A47, SLC25A5, SLC27A5, SLC38A3, SLC38A4, SLC4A7, SLC6A12, SMDT1, SMLR1, SPP2, SQOR, SQSTM1, SULT1A1, SUOX, TAT, TM7SF2, TMEM205, TMEM53, TPMT, TPT1, TSPAN4, TTR, UBA52, UOX,
UQCC3, UQCR10, UQCR11, URAHP, VPS28, VPS51, ZFP36L1
